Organism: Homo sapiens
Source: Enrichr library LINCS L1000 Chem Pert Consensus Sigs
Set type: genes differentially expressed after treatment with a drug or compound
Resource: https://maayanlab.cloud/sigcom-lincs/#/Download

Up-regulated or higher (246):
ABHD4, ABLIM1, ACKR3, ACTN1, ACTN4, ADARB1, ADD3, ADGRE5, ADIPOQ, ADRB2, AFP, AGR2, AHSG, AKR1C1, AKR1C2, AKR1C3, ALB, ANGPTL2, APOA2, APOD, AQP3, ARHGAP15, ASNS, ASS1, ATF3,
ATIC, ATP2A3, BGN, BID, BIK, BRD4, C3, C4BPB, CALR, CAPN1, CASP10, CCNB2, CD14, CD163, CD3D, CDKN2A, CEACAM1, CEACAM5, CEACAM6, CEBPB, CEMIP, CEP57, CFTR, CHD1L, CHN1,
CLDN3, CLIC3, CLIC5, COL17A1, COL9A3, CRIP2, CRISP3, CSGALNACT1, CYFIP2, DAAM1, DDHD2, DDIT3, DDIT4, DDR2, DDX42, DGAT1, DGKA, DLC1, DLK1, DMTF1, DTX4, DUOX2, EFNA1, ELN, ENPP1,
EPB41L4B, FABP1, FASN, FAXDC2, FCGBP, FGFR3, FMO2, FST, GABRE, GALNT2, GCH1, GMDS, GNAS, GOLGA8A, GPA33, GPC3, GPX2, HDDC2, HEPH, HSD17B2, HSPB7, HSPG2, ID1, IFI44, IFIT1,
IFITM1, IGFBP1, IGHMBP2, IL11RA, IL7R, INSIG1, ISG15, ISG20, ITGB4, ITIH2, ITK, ITM2A, ITPR3, JUND, KCNN4, KLK10, KLK5, KLK6, KYNU, LCN2, LEF1, LGALS4, LPAR2, LPAR6, LPIN1,
LY6E, LYZ, MAGEA12, MAGEA3, MAGEA6, MAL, MATN2, MBNL2, MGLL, MISP, MT1E, MT1F, MT1G, MT1H, MT1HL1, MTA1, MTIF2, MTUS1, MUC1, MUC4, MYCN, MYH14, MYO1D, NAB1, NEK7,
NT5E, OGFOD3, OLFM4, ORM1, P2RX5, PALMD, PCK1, PDCD4, PDE8A, PDE9A, PDHX, PECR, PEG3, PEX11A, PHGDH, PI3, PIEZO1, PIGB, PIK3C2B, PITX1, PLAC8, PLEKHB1, PLIN1, PODXL, POLR1D,
POLR2I, PPP2R1B, PROM1, PRR15L, PRSS3, PSAT1, PSMC4, PSMD10, PTCH1, PUDP, RAMP3, RBP4, RCAN1, RCBTB2, REG1B, RELB, RELN, RHOBTB3, RIOX2, RPS5, RPS6KA5, RRS1, RSAD2, S100A12, S100A14,
S100A9, S100B, S100P, SCD, SCRG1, SEC24A, SELENBP1, SERPINA1, SERPINA3, SH3TC1, SIK1, SLC25A13, SLC27A2, SLC39A14, SLIRP, SLPI, SMC1A, SNX11, SORBS2, ST6GALNAC2, SUCLA2, TBCD, TBXA2R, TCEA1, TCN1,
TF, TFF1, TFF3, TGDS, TGFBI, TIMP3, TM4SF1, TMBIM1, TMEM126B, TPPP3, TRIB3, TRIM29, TSC22D3, TSPAN15, TSPAN8, UGT2B15, UGT2B17, VIL1, VTCN1, WASF2, ZNF410

Down-regulated or lower (246):
USP9Y, TMSB15A, ATP8B4, RFC2, FOXE1, CRABP2, FHOD3, AMDHD2, CELSR1, EPB41L3, THAP11, CITED2, G0S2, COG7, MOXD1, RNH1, E2F2, AHNAK, HNMT, ACAT2, TUBB2A, P3H2, COL1A1, CACNA1A, APOBEC3B,
ITPR1, STK10, GPR183, GABBR2, ANOS1, CXCL13, GNS, MSMB, RPS4Y1, PCP4, NOVA1, CYB5A, NRIP1, ADAM12, ANXA2, GINS1, NUDT6, ECHDC3, TNC, CAST, LRP2, CKAP4, NDN, HLA-DQA1, ARMCX2,
HLA-DPA1, NOX4, TNFRSF21, TSPYL5, WNT5A, ATXN1, DDX3Y, MAPK1, RNF128, SETBP1, SLC4A1, CRK, KCNJ16, DUSP4, PDGFC, ANK2, MAP3K5, PTHLH, MAP3K8, CDH3, DUSP6, CRYM, CCDC86, FOXG1, CPA3,
SEMA3C, DIPK1A, LIFR, KDM5D, NAGA, YPEL5, ENPEP, TSPAN5, KCNJ15, PPP2R3A, CALCRL, KLK2, MAP7, PDE4D, CRYBG1, TUBB4B, PEA15, RPRD1A, ITGAM, IMPACT, CXCL9, DNAJA3, UQCC1, JAG1, KIF5C,
S100A2, HSPB8, CALB1, HPGD, SLC35F2, SULT1C2, EREG, CCNB1, TPSAB1, ABHD17B, EIF5, TPST2, CNN3, IL1R1, KDM3A, SMPDL3A, RBM15B, PLXNC1, BASP1, CAPN2, EMX2, DPYSL3, PLA2G12A, GINS4, NAA15,
TRAPPC3, NTS, PDE4B, IDI1, CTSA, ZNF652, DHRS2, SPART, SPINK2, FBXL5, DAPK1, GJA1, SYT17, TBC1D9, AP1S2, CHL1, YBX3, PTPRG, HNRNPD, CDS1, TPM2, DENND2D, CXCL6, ARHGEF3, SLC7A8,
ANXA6, MYL6B, ADGRL2, PHLDA2, PAGE4, CA2, KHDRBS3, COL1A2, CDK14, NETO2, RADX, PTGER4, EGF, PRPF4, CD40, CTBP2, NME4, APOE, ZNF721, WWTR1, FHL1, PDIA3, PSMC3IP, HEY1, CORO1C,
STC1, MARCKS, EIF5A, CA12, INA, PPP4R1, ING2, HDGFL3, ATP10D, ENC1, DSTN, TFPI2, WEE1, ARG2, PAK1, SOX15, SLCO4C1, CDCA4, PBX3, LYN, NBEA, HOPX, GPC4, FCER2, PRDX2,
PTPRE, MNAT1, CXADR, ADH5, HSPA2, NPTX2, DES, KCTD12, DCUN1D4, TCEAL9, FAM3C, RAD23B, ADAM19, IGFBP2, HOXA10, FZD1, ABCA3, BTG3, QPCT, SPOCK1, MCUB, UCHL1, MMP12, FGR, LRRC17,
SERPINB4, PCLO, SPARCL1, FEN1, MMP7, BEX1, NDNF, PMCH, DCLK1, TMEM158, PLN, GATB, HNRNPAB, SFRP4, EIF1AY, RNF167, PBX1, TMEM165, CADPS2, FLT3, CD200

Gene set: Oxyquinoline
